LJP006 HME1 3H-JNK-9L-0.12
Homo sapiens, Enrichr library LINCS L1000 Chem Pert

Set type: genes differentially expressed after treatment with a drug or compound
Resource: https://clue.io/

Up-regulated or higher (60):
ADIRF, AGR2, APOD, ASAH1, ATRX, BHLHE40, CAPN1, CEACAM6, CHEK2, COL1A2, COL3A1, CPS1, CTSO, CTSS, CYP2J2, DDX3Y, ECM1, EGR1, EGR3, F3, FOSL1, G0S2, GRIA2, H2BC8, HBB,
HLA-DQA1, HMGCS2, IL1B, ITGA6, KMO, LGR5, LPL, LRRC17, LTA4H, LYZ, MAGEA3, MGLL, MMP10, MPPED2, MYO5C, NFATC3, PRAME, PRKACB, PTGS2, QPCT, RGCC, RGS5, S100P, SERPINA1, SERPINF1,
SNX10, SRPX, ST6GAL1, STOM, TFPI, TPD52, TSPAN7, UGT2B28, USP7, WIF1

Down-regulated or lower (60):
ABL1, ADAMTS1, ADO, ADRB2, AMIGO2, ANPEP, ARID4B, BTG1, BUB3, CBLB, CCNF, CCNG2, CDC25A, CDCA4, CEBPG, CHD1, CKS2, CXCL13, CXCL2, DDIT4, DNAJA1, DNAJB1, EIF5, ENAH, EPHA3,
FZD7, GAS1, GOLGA8A, GOLT1B, HLA-DQA1, HMOX1, HSPA1A, HSPA8, HSPH1, IGHM, JMJD6, KCTD12, KDM3A, KRT14, MTF2, NFIL3, NRBF2, NRIP1, PEG10, PLK2, PTX3, RBPJ, RRS1, SIRT3, SLC5A3,
SNX11, SOX4, SPOCK1, STK17A, TACSTD2, TBX3, TLE1, TUBB2A, TXLNA, ZFP36L2
